Lapatinib ditosylate_NCI-H2347
Homo sapiens, Harmonizome dataset Tahoe Therapeutics Tahoe 100M Perturbation Atlas

Lapatinib ditosylate perturbation in NCI-H2347 cell line (Tahoe Therapeutics)

Set type: drug perturbation
Association: gene-drug perturbation associations by differential expression of gene following drug perturbation
Measurement: gene expression by RNA-seq

Increased expression (100):
- NDRG1 (N-myc downstream regulated 1)
- SAMD4A (sterile alpha motif domain containing 4A)
- ABTB2 (ankyrin repeat and BTB domain containing 2)
- TPT1 (tumor protein, translationally-controlled 1)
- FNDC3B (fibronectin type III domain containing 3B)
- GRB10 (growth factor receptor bound protein 10)
- RPS3 (ribosomal protein S3)
- HSPA8 (heat shock protein family A (Hsp70) member 8)
- SQSTM1 (sequestosome 1)
- TRIO (trio Rho guanine nucleotide exchange factor)
- RPL37A (ribosomal protein L37a)
- HSPA5 (heat shock protein family A (Hsp70) member 5)
- ACTG1 (actin gamma 1)
- RPS12 (ribosomal protein S12)
- NAV2 (neuron navigator 2)
- INTS6 (integrator complex subunit 6)
- ZSWIM6 (zinc finger SWIM-type containing 6)
- EXT1 (exostosin glycosyltransferase 1)
- CTNNB1 (catenin beta 1)
- DTNA (dystrobrevin alpha)
- MYH9 (myosin heavy chain 9)
- SMAD3 (SMAD family member 3)
- MCL1 (MCL1 apoptosis regulator, BCL2 family member)
- HIVEP2 (HIVEP zinc finger 2)
- PPARD (peroxisome proliferator activated receptor delta)
- RPS29 (ribosomal protein S29)
- RPL9 (ribosomal protein L9)
- PTK2 (protein tyrosine kinase 2)
- LAMC2 (laminin subunit gamma 2)
- ELL2 (elongation factor for RNA polymerase II 2)
- EGR1 (early growth response 1)
- IFRD1 (interferon related developmental regulator 1)
- UGDH (UDP-glucose 6-dehydrogenase)
- POLR2A (RNA polymerase II subunit A)
- HNRNPA2B1 (heterogeneous nuclear ribonucleoprotein A2/B1)
- PLEC (plectin)
- HNRNPH1 (heterogeneous nuclear ribonucleoprotein H1)
- MXD1 (MAX dimerization protein 1)
- SPSB1 (splA/ryanodine receptor domain and SOCS box containing 1)
- GBE1 (1,4-alpha-glucan branching enzyme 1)
- RAB7A (RAB7A, member RAS oncogene family)
- RYBP (RING1 and YY1 binding protein)
- FAM13A (family with sequence similarity 13 member A)
- AGO2 (argonaute RISC catalytic component 2)
- USP53 (ubiquitin specific peptidase 53)
- RPS27A (ribosomal protein S27a)
- FHIP1A (FHF complex subunit HOOK interacting protein 1A)
- CTBP2 (C-terminal binding protein 2)
- MGAT5 (alpha-1,6-mannosylglycoprotein 6-beta-N-acetylglucosaminyltransferase)
- ABL2 (ABL proto-oncogene 2, non-receptor tyrosine kinase)
- RPS13 (ribosomal protein S13)
- SLC9A1 (solute carrier family 9 member A1)
- PPP1R13B (protein phosphatase 1 regulatory subunit 13B)
- KHDRBS3 (KH RNA binding domain containing, signal transduction associated 3)
- DDX3X (DEAD-box helicase 3 X-linked)
- EEF1A1 (eukaryotic translation elongation factor 1 alpha 1)
- RPS23 (ribosomal protein S23)
- ZFAND3 (zinc finger AN1-type containing 3)
- SPTAN1 (spectrin alpha, non-erythrocytic 1)
- LPP (LIM domain containing preferred translocation partner in lipoma)
- SIPA1L1 (signal induced proliferation associated 1 like 1)
- FHIT (fragile histidine triad diadenosine triphosphatase)
- TFRC (transferrin receptor)
- PRKCA (protein kinase C alpha)
- RPL13A (ribosomal protein L13a)
- HUWE1 (HECT, UBA and WWE domain containing E3 ubiquitin protein ligase 1)
- FLNB (filamin B)
- ERN1 (endoplasmic reticulum to nucleus signaling 1)
- SDC4 (syndecan 4)
- WWTR1 (WW domain containing transcription regulator 1)
- TNFRSF10B (TNF receptor superfamily member 10b)
- MYO5B (myosin VB)
- BHLHE40 (basic helix-loop-helix family member e40)
- RPL7A (ribosomal protein L7a)
- BAIAP2 (BAR/IMD domain containing adaptor protein 2)
- UBE2E2 (ubiquitin conjugating enzyme E2 E2)
- EFNA5 (ephrin A5)
- APP (amyloid beta precursor protein)
- ITGA2 (integrin subunit alpha 2)
- RPS10 (ribosomal protein S10)
- RPL5 (ribosomal protein L5)
- MACF1 (microtubule actin crosslinking factor 1)
- NABP1 (nucleic acid binding protein 1)
- RPL6 (ribosomal protein L6)
- HNRNPC (heterogeneous nuclear ribonucleoprotein C)
- KIAA1217 (KIAA1217)
- TNFRSF10D (TNF receptor superfamily member 10d)
- ARIH1 (ariadne RBR E3 ubiquitin protein ligase 1)
- NUFIP2 (nuclear FMR1 interacting protein 2)
- RPL35A (ribosomal protein L35a)
- TSC22D2 (TSC22 domain family member 2)
- ITGA3 (integrin subunit alpha 3)
- SERINC5 (serine incorporator 5)
- UPP1 (uridine phosphorylase 1)
- IGF2BP2 (insulin like growth factor 2 mRNA binding protein 2)
- RPS25 (ribosomal protein S25)
- LGMN (legumain)
- MYL6 (myosin light chain 6)
- DYRK1A (dual specificity tyrosine phosphorylation regulated kinase 1A)
- BRD2 (bromodomain containing 2)

Decreased expression (100):
PTMA, FTL, TMSB10, S100A6, YWHAZ, NPEPPS, SOX4, IFI27, RPLP1, TOP2A, LMO7, IGFBP3, FBXO32, KMT2E, TPM4, HSP90B1, RNF145, RBPJ, RPS6, ZFP36L1, GAPDH, LMAN1, TXNIP, PPDPF, RBM25,
TMEM123, PARP14, FAM3C, SREK1, NUCKS1, PKM, ARHGAP29, CD2AP, DSG2, ADAM9, P4HA1, TOP1, LY6E, RPS19, CBX3, VIM, ARID4B, IFITM3, PDIA3, TFG, TAX1BP1, SEPTIN7, RIOK3, RPL32, ITGB1,
AKAP9, RPL34, SNX6, CENPF, JMJD1C, GNAS, COXFA4L3, TRAM1, ACBD3, F3, IQGAP1, ALCAM, TMOD3, GPRC5A, HSP90AA1, KTN1, KPNB1, PTBP3, CD46, EIF4G2, TPI1, TES, AHNAK, SETD5, GPX4,
STRN3, SF3B2, ENO2, MIER1, DSTN, CAPZA1, IFI16, SERPINB1, PNRC1, RAD21, CALM1, CCNL1, GARS1, SCAF11, SEMA3A, RPL8, FAM162A, ABCA1, RHOBTB3, ITCH, VEZT, TMSB4X, MAP4K5, ESRP1, TAGLN2
